Gene set: P2RY6 knockdown 96h MCF7
Species: Homo sapiens
Database: Enrichr library L1000 Kinase and GPCR Perturbations
Set type: genes differentially expressed after knockdown, knockout, mutation or overexpression of the named gene
Resource: https://clue.io/

Up-regulated or higher (300):
SCO2, ALOX15B, CACNG5, LOC647070, GNGT1, COA1, CEP164, GPR135, CROCC, HYAL2, FUT1, SRPK3, USP49, EDDM3A, CPLX2, RAE1, RPS4X, LOC145678, APAF1, ZNF451, CRTAC1, AP2A2, TUBGCP2, OTUD7B, TEX41,
DNAI7, HR44, ENTPD7, PRPH2, TCP10L3, NUDT2, SOX14, POU3F3, NAXD, NR4A1, MYO7B, ADCYAP1R1, RXFP3, OR52A1, FOXP3, KHDRBS2, EWSR1, TYW2, TUSC3, SS18L1, RUSF1, DNAH17, STATH, GOLGA8G, LRRC23,
FOXJ1, PTGER1, HTN1, CACNA1A, NDUFAF5, HERC6, DRD4, PMAIP1, DHX15, SPAG11A, CHORDC1, MAPK4, CRYGA, HIF3A, BAG6, RREB1, UBE2D1, SCT, DNAJB14, HCRTR1, EPN3, FBXL8, GIP, ACADS, RIMS1,
GLP2R, FSCN2, SDHB, ESRRG, KRT19P2, H2AC15, SMARCAL1, COX7A2, OR7C1, TSC22D3, LRRC47, RBX1, ADAMTSL2, LAMA1, RBM26, GDF2, CHIA, DDR1-DT, EDRF1, GML, NR2C2, RPS15, TLR4, HEXA-AS1, RPS15A,
AHSA1, GDPD5, EEF1A2, ZNF471, GABRG2, SERINC1, DOK3, MTSS2, ITPA, RPL23A, KATNA1, OR2H2, MLLT10, LRP6, RBM39, SPI1, ATP6V1D, GPR157, TAF2, OR1G1, TREM1, INSIG1, SPTLC3, CEBPZ, GP6,
PPP1R2C, TACR1, KLHL35, PPP6C, CNPY4, CD244, LEP, PAX4, TRAPPC6A, PARP6, LOC100130331, PTGDR, PLAC1, TRPC3, RNF187, ONECUT2, RAB1B, CRYBB2, C3orf36, ERVMER34-1, SP140, MAGEB2, DDX49, SLC49A3, ZNF391,
IL33R, BRDT, FBXW4, HABP4, MRPS22, GRM7, ABHD18, RPS6KA5, RPL7A, HERC2P3, RBPJL, IGHA1, GFRA2, EIF1, CDH4, TBC1D29P, SLC25A42, ADAM2, LRRC3, PFDN6, MYO3A, BAIAP2, STYXL1, SND1, SLC11A2,
IL18BP, INSL6, GPR52, ZNF613, DTX2, ZMYM1, CCDC40, PENK, NCR2, LINC00474, ZNF518A, TNIK, C6orf62, THRA, RNF8, AVP, SLC24A2, ETV6, GJA8, VPS53, EIF2B4, GUF1, MGAT3, PCDHB6, PSMC5,
GPR32, PSMB1, FGF8, POFUT2, TIMM8A, HSD17B11, TMEM208, UQCRC1, TDRD1, ISG20, LPAL2, KRT35, XYLB, LINC00328, PP14571, MLL4, MYH3, PRM2, PPIL6, ODR4, CABP5, SYNGR4, GLE1, MBL1P, RPL30,
RGS14, HTR7P1, SP3P, RPS18, LAMTOR5, ALDOAP2, RGR, RPS10, EEF1A1, GDNF, SNRPG, LOC399904, ZNF335, GP5, SLC31A2, HOXB8, FLJ22184, FNDC8, MLNR, GNB1L, KLF15, KIR2DS3, WDR25, TP53I11, CA1,
FSCN3, TRIM66, POU2F2, STN1, SMARCA4, RPL41, RERE, TAF1A, KHDC4, LOC254896, EEA1, SMR3A, DCP2, TMOD2, DECR2, RADX, SUSD5, RGS12, ARL4D, UNC5C, TRPC7, FLJ11292, DLGAP1, SATB1, ME2,
NTN1, FABP2, EZH1, PRM1, RIBC2, SIGLEC6, CCT8, PIH1D1, UCP3, PSMD4, WNT1, SLC1A7, KCNG1, PAX3, DRD3, NSDHL, RUNX1, TAS2R8, VENTXP1, MED7, AVPR2, NXPE4, ASPSCR1, OPLAH, TGFB2

Down-regulated or lower (300):
TLK2, BCL7C, CSK, NAMPT, BEAN1, FADS3, PSMD2, CIZ1, B4GALT7, FKSG49, IGHG1, ZNF592, CSTF1, COL7A1, ZNF280B, CADPS, TAAR5, HAAO, SLC22A13, PCLAF, FLJ11710, PANX1, MILR1, ABL2, SLC19A1,
ZKSCAN1, CLASP1, CNR2, KAT2A, MRM1, TRIM33, CRYBG2, ELAC1, PSME3, DCHS2, RAB28, KAT6A, KLHL22, MRPS16, XKR8, EIF4A1, ZNF701, RNF39, GPR45, CRTAP, TEC, DRG2, VIPR2, CD22, FBXO42,
PSG7, OSM, TMEFF1, PGM1, FAM86C1P, KCNJ10, FGGY, SMC1A, POLD1, ZBTB32, F7, CLPB, GPRASP1, INPP1, ABCB6, RNF216, CLASP2, SLC22A14, HECW1, CACNA1F, H2AJ, KIAA0040, CAD, AASS, PTDSS2,
CBL, MARCHF7, ST8SIA4, ABHD14A, EXTL3, HACD3, PCCB, ANXA9, MGRN1, GP2, TMEM115, SZRD1, ELMO2, PTPN6, IL10RB, NTN3, ID4, TCP1, EXOC5, CDC50A, GAR1, FGFR1, XRCC1, DAZAP1, CD8A,
ERBB3, ARHGAP1, NPR1, N4BP3, GALK1, CHMP1A, APBB2, CAND1, SORBS3, ABI2, GORASP2, SPMAP2, NASP, NPAT, BSDC1, SMARCC2, HSD17B14, C9orf40, FCMR, GCK, PLEKHM2, INHBC, FRY, OGFR, CIAO1,
ERGIC2, MDM4, SPEG, PSEN1, MAT2A, HBB, HCP5, BRME1, CATSPERG, LOC441601, TSPO2, ODAD2, PTPRA, TMX1, TMEM259, STAT5A, MED15, SSRP1, CXCR5, SP4, DOCK6, ECH1, DMXL1, LINC00312, PPP4R3A,
ARHGEF38, ATAD5, ARSD, ZNF224, DDX52, PRSS23, H2BC14, MASP2, TNFSF12, BRCA1, GMEB2, ADAM15, CACTIN, E2F6, ITGAE, HIF1AN, H4C4, SEMA6D, PGLYRP4, KLK1, FGF6, PI4KB, CDK5RAP3, MTHFS, RITA1,
SAV1, DNAJA4, G6PC2, SYT17, ZC4H2, SLC12A3, PRR14L, BORA, KCNIP2, FBXO3, FRMD8, AUNIP, PIK3R2, THSD7A, IL17RC, SAP30L, UBE4B, KMT2D, PRLH, POLDIP3, CDK4, TP53TG1, PYGB, H2BC3, IRAK1,
CCDC71, DEPDC5, HIC1, ATAD3A, NPAS2, ME3, SLC50A1, SIRT6, DPH2, DPY19L1, CIC, DPF1, ZZZ3, MYC, ZNF318, SP140L, FBL, FZR1, MOS, ZNF668, GINS4, OR5I1, RMI1, HUS1, IGHD,
PFAS, UBOX5, PSD4, LINC03124, NT5M, TYRO3, EXOSC4, RAD23A, DKK2, ELF2, ADIPOQ, DKFZP434C153, NAGK, TAOK3, UBR7, MSC, CAMK2A, URM1, PDE1B, ZNF107, DRICH1, METTL18, GPLD1, CREB1, PAQR4,
POGK, METTL16, BTG2, MPP2, OSGEPL1, MPL, VPS45, H1-1, TCIM, MPPED1, MBOAT7, BTD, PTPRU, ACKR2, TRRAP, ZFP37, OR6A2, ILK, NUP88, WDR4, UBE2E1, RBM23, OGG1, ZNF576, RIF1,
TG, METRN, NUP205, HTN3, OR1F1, ZNF239, TRAPPC3, NCKIPSD, PRR3, RBM38, INS, STEEP1, ARHGAP33, ZNF280A, VDAC1, MAPK8IP2, TOP3A, NOS2, PCDHA3, BCR, HDGFL3, MAP2K2, RCVRN, TRAK1, PRR7
